# paromomycin-3356

Organism: Homo sapiens
Source: Harmonizome dataset CMAP Signatures of Differentially Expressed Genes for Small Molecules
Set type: small molecule perturbation
Association: gene-small molecule associations by differential expression of gene following small molecule perturbation
Measurement: gene expression by microarray

Increased expression (99):
ABCG4, ANKRD2, ANKRD26, APBB2, ARID5A, ASIC1, CCDC85B, CDH6, CEACAM7, CHRNA10, CIB2, CLIC2, CNR2, CR1, CSNK1G1, CTNNA1, CTNS, CTSZ, DDX28, DEAF1, DMXL2, DUSP1, DYNC1LI2, DYRK3, ERCC2,
EZR, FCMR, FGF5, FZR1, GGA3, GK3, GRM7, HAND1, HIF3A, IGFBP3, IGFBP7, KDM8, KIAA0319L, KIR2DL3, KLHL22, KRIT1, LAIR2, LINC01587, LRRFIP1, MAGEA5P, MAN1C1, MAP2K5, MAPT, MC5R, MR1,
MRPL41, MST1L, MYOF, NECTIN1, NFKBIB, NPFF, NR2F1, NXPE3, OR2B6, PARD6B, PER3, PGGHG, PKNOX1, PLXNB1, PMS2P3, PPP2R1B, PRB1, PRKCE, RAI2, RASAL2, RERE, RGS2, RUNX1T1, SAFB2, SAG,
SDC2, SECTM1, SERHL2, SLC15A1, SLC16A5, SLC2A3, SNHG14, SPRR1B, SPRY4, SPTBN1, SRSF7, SVEP1, SYT2, TNFAIP2, TNFRSF11A, TTLL4, UBQLN4, VPS13B, XYLT1, YY2, ZC3H7B, ZNF175, ZNF280A, ZNF76

Decreased expression (93):
AARSD1, ACADS, ACVR2B, ARHGEF26, B3GNT3, BAHCC1, BET1L, BMP4, C10orf95, C22orf46P, C5AR2, CCDC25, CCDC71, CCDC85C, CDC42EP1, CENPO, CHRM3, CLCN6, CNNM4, CNTN1, CPSF7, CUL9, CUZD1, CWF19L1, CYP4F12,
DCAF4, DENND2B, DGCR11, DNM1, DRC9, DYSF, ERN2, ETNK2, EXOC6B, F2R, FGL1, FLRT3, FOXI1, FOXN2, GABRB2, GCNT2, GNG13, GPR143, HCFC2, HLA-DMA, HOXC8, KBTBD11, KCNK12, KCNN2, KLF7,
LIG4, LMCD1, LPXN, LRP2, LZTS3, MEFV, MTA2, MYL5, NALF2, NEAT1, NIPAL2, NPM3, OR12D2, PDE8B, PITPNM1, PLEKHO2, POPDC3, PREX2, PTCD2, RECQL4, RHOBTB2, RPGR, RPGRIP1L, SKI, SMIM14,
TBC1D2, TBL1XR1, TBX19, TESC, TFF2, THRB, TMC5, TMEM212, TONSL, TRAIP, TTLL1, TUBA3C, TUBA4B, WDR25, XDH, ZBTB22, ZNF37BP, ZNF446
